Screen: Cell-essential genes from a targeted transcription factor screen in Hep 3B2.1-7
Species: Homo sapiens
Database: BioGRID ORCS
Description: this is not a genome-wide screen; the authors screened a targeted kinase domain library in AML versus non-AML cells
Cells: Hep 3B2.1-7 (Hepatoma Cell Line)
Setup: Timecourse, 12 Doublings
Phenotype: cell proliferation
Library: Human Kinase Domain-Focused CRISPR Knockout Library (CRISPRn, knockout, Cas9)
Format: Pool, negative selection
Genes scored: 479
Analysis: Log2 Fold Change (L2FC)
Hit criterion: Score.1 (CRISPR Score (CS)) < -1.5
Study: Tarumoto Y (2018), PMID 29526696

Hits (27):
- CDK1 (cyclin dependent kinase 1): CRISPR Score (CS) -5.74
- ATR (ATR checkpoint kinase): CRISPR Score (CS) -5.69
- CHEK1 (checkpoint kinase 1): CRISPR Score (CS) -5.44
- AURKA (aurora kinase A): CRISPR Score (CS) -5.42
- MTOR (mechanistic target of rapamycin kinase): CRISPR Score (CS) -4.98
- CDK7 (cyclin dependent kinase 7): CRISPR Score (CS) -4.82
- FGFR4 (fibroblast growth factor receptor 4): CRISPR Score (CS) -4.41
- CDK9 (cyclin dependent kinase 9): CRISPR Score (CS) -4.13
- RIOK1 (RIO kinase 1): CRISPR Score (CS) -3.9
- PLK1 (polo like kinase 1): CRISPR Score (CS) -3.82
- CDC7 (cell division cycle 7): CRISPR Score (CS) -3.78
- AURKB (aurora kinase B): CRISPR Score (CS) -3.74
- PRP4K (pre-mRNA processing factor kinase PRP4K): CRISPR Score (CS) -3.6
- TTK (TTK protein kinase): CRISPR Score (CS) -3.5
- TRRAP (transformation/transcription domain associated protein): CRISPR Score (CS) -3.5
- CDK12 (cyclin dependent kinase 12): CRISPR Score (CS) -3.21
- BUB1B (BUB1 mitotic checkpoint serine/threonine kinase B): CRISPR Score (CS) -2.99
- RIOK2 (RIO kinase 2): CRISPR Score (CS) -2.88
- WNK1 (WNK lysine deficient protein kinase 1): CRISPR Score (CS) -2.64
- CDK11B (cyclin dependent kinase 11B): CRISPR Score (CS) -2.54
- FGFR3 (fibroblast growth factor receptor 3): CRISPR Score (CS) -2.24
- FGFR1 (fibroblast growth factor receptor 1): CRISPR Score (CS) -2.19
- WEE1 (WEE1 G2 checkpoint kinase): CRISPR Score (CS) -1.97
- NRBP1 (nuclear receptor binding protein 1): CRISPR Score (CS) -1.79
- PLK4 (polo like kinase 4): CRISPR Score (CS) -1.59
- NEK2 (NIMA related kinase 2): CRISPR Score (CS) -1.57
- GAK (cyclin G associated kinase): CRISPR Score (CS) -1.54
